Organism: Homo sapiens
Source: Enrichr library L1000 Kinase and GPCR Perturbations
Set type: genes differentially expressed after knockdown, knockout, mutation or overexpression of the named gene
Resource: https://clue.io/

Up-regulated or higher (300):
ABL2, ACADL, ACSBG2, ADAM11, ADAMTS6, ADCYAP1, ADRA1A, AGTR2, AKAP12, AKAP13, ALDOC, ALX3, ANKRD34C, AP3S1, APEX2, AR, ARAP3, ARL3, ARMH3, ARSD, ASXL1, ATP1B2, ATPAF2, B3GALT1, B3GALT5,
BBOX1, BMP10, BMP8B, BPY2, BRS3, BRSK2, C14orf93, C19orf73, CABP5, CACNA1E, CACNB4, CADM3, CBFA2T3, CBX2, CCL27, CD33, CDADC1, CDHR5, CEP295, CFL1, CHAD, CLSPN, CNGA1, COL19A1, COQ8B,
CPT2, CRACDL, CRISP2, CRYBB2, CRYGB, CSN1S1, CSRNP3, CTAGE11P, CTCF, CUL3, CYP2U1, CYTH2, DARS1, DBP, DCAF6, DDO, DENND2D, DIAPH2-AS1, DNAH9, DNAJB5, DNAJC17, DNASE1L1, DRD3, DUX4L8, E4F1,
EDA, EFHC2, EFNB1, EPB42, EPCIP, EVPL, EWSR1, FAABTP, FAM131B, FAM182A, FAM186A, FASTKD5, FBXW4, FLJ21369, FOXE3, FRMD1, FRYL, GABARAPL3, GABRB2, GALR1, GAS8-AS1, GCK, GFM1, GJA5, GJB5,
GK2, GLRA1, GMFB, GNA15, GNL3LP1, GNRH1, GNRHR, GPR32, GRIA4, GRID2, GRIK1, GRIK2, GRIP1, GSTT4, GTPBP1, GUCA2B, H4C1, HIGD1B, HK2, HMGCR, HNRNPM, HR44, HRH4, HS6ST1, HSD3B2,
HTN1, IFNA14, IFNB1, IFNW1, IL1A, IL25, IL9R, IRF5, ITSN1, IVD, JAG1, JMJD4, JPH2, KANK1, KCND2, KCNG2, KCNJ16, KIF24, KIF25-AS1, KIF26B, KIF3B, KIFAP3, KIR3DL1, KISS1, KLF1,
KLHL1, KLHL11, KLHL12, KRT12, KRT31, KRT37, LCOR, LGALS13, LOC220077, LONP2, LOXL3, LPAL2, LRIT1, LRP5, LRRN2, LRRTM4, MAB21L1, MAGEC3, MAMLD1, MAOB, MAPK8IP3, MBL1P, MC3R, MGC12488, MGC2752,
MIER2, MINDY2, MIR622, MKRN3, MKRN7P, MLLT1, MMP28, MSL2, MTRF1L, MYO1C, MYO3A, NABP1, NDUFB8, NDUFV2, NEB, NEK11, NEURL1, NGB, NIN, NOVA2, NPAP1, NPHP1, NPRL2, NRXN1, NXT1,
OFD1, OR10H2, OR12D3, OR1D2, OR1E1, OR2B6, OR7C1, OXSR1, P2RX3, P3H4, PAMR1, PAX4, PDE6B, PDE8A, PEX6, PFKFB1, PGAM1, PGK1, PGR, PHAF1, PIR, PLXNB2, PMCHL1, POLI, PPBPP2,
PRR5L, PTK6, PTMA, PWP1, RAB20, RAB40A, RAB4B, RAD23A, RARS2, RBM12B-AS1, RBMXL2, REV1, RIOK2, RNF14, RO60, RPGRIP1, RPGRIP1L, RPL10, RREB1, S1PR5, SCARB1, SEC61B, SERPINA7, SHANK1, SIGLEC8,
SIRPA, SLC17A4, SLC1A6, SLC2A4, SLC35D2, SLC4A3, SLC4A4, SLC5A7, SLC66A3, SLC6A9, SLC7A10, SLITRK2, SMARCAL1, SMCP, SPAM1, SPATA6L, SPP1, SSTR5, ST7L, TAF1B, TAS2R1, TAS2R8, TBR1, TCF20, TEAD3,
TEP1, TGIF1, THPO, TLX1, TNFRSF11B, TNNI3K, TRIM14, TRPA1, TSBP1, TTC22, TTLL5, UBE2K, UBTD1, USP29, USP49, USP53, VPS50, WDR41, WDR7, WRNIP1, ZBTB16, ZC2HC1C, ZFHX2, ZIC3, ZNF345

Down-regulated or lower (300):
ADGRE3, TMEM109, LRCH4, TAT, ADGRA2, ABR, H2AC17, TRPC1, MFAP3, GCFC2, FKSG49, MTRF1, UBE2NL, PKDREJ, ASF1B, KLC2, G6PD, RPN1, LINC01558, RNF126P1, NCAPH, DPY19L1, SLC48A1, RHPN1-AS1, RNGTT,
GMIP, H2AC14, UCP2, BORA, GTF2H1, C11orf58, AP1G2, DCUN1D2, CBR1, RPS3, PRDM16, ATF7IP, CHCHD3, HAAO, SPART, TM9SF4, MCM10, GEMIN7, COX7C, AIRE, B4GALT4, NALF1, CLCN7, VGF, CLPX,
FBXO21, TOP3A, ZMIZ2, OSBPL7, BSN, FOXM1, NDUFS7, VSIG10, TRIM17, CENPO, CDC6, NAPG, PROSER1, KIF18B, KATNB1, LUC7L, MYL10, INPP5J, PHF24, ASCC1, PSMC6, MYL4, RPS8, GOLGB1, ANKFY1,
APPBP2, ABCG4, FUZ, SMO, PIN4, GATB, GNG11, DNAJC16, RAB36, COPZ1, AAR2, LYRM1, WDR3, CACNB2, SLIT3, MRPL20, NRN1, PAFAH1B3, KAT6A, ACP6, KIAA0586, FZD8, CNPY2, HAUS5, EED,
SHMT2, CREBL2, SCRN1, TNFRSF1B, SRSF11, AGMAT, CCNE1, PSMB6, MKI67, COL6A1, TTC1, CYTH1, ANKH, IQCC, DDX46, THADA, GTF2F2, IL17RC, TSSC4, GDF11, XPO4, TROAP, PTGER2, ATP5MC1, M6PR,
SH3GL1, TIA1, KIR2DS5, DLG3, HOXA4, FXYD1, ITGAE, MRPS28, PSPN, MYOD1, DNAI1, MED8, DHRS11, MFN2, SPDL1, XBP1, GDE1, BLVRA, METTL9, NELL1, U2SURP, RBM12, CSF1R, PIAS4, SOX15,
GTPBP3, ARNT, ZNF862, PLEKHO2, CMKLR1, WRAP53, CARS1, SPN, CCDC22, STAT2, URI1, NIPSNAP1, PPFIA2, ATP6V0E1, RPL35, HR, BCL2L14, TMEM208, HIKESHI, ATP6V0B, DNAJC3, IGH, ELAVL2, ZNF282, ATAD5,
CRY2, SKAP2, PPP3CB, TOM1, HCN4, TASL, HPSE2, CCDC85C, HOXB3, TIMELESS, SF3B5, PPIH, MLEC, USP32, TM7SF3, DGKZ, CFAP74, CRYGD, NUBP2, DDB2, PUF60, MAP4K1, CD2BP2, VPS37B, INPP5K,
MNT, PRDM1, RXRB, PLSCR1, LLGL2, ITGA10, DNAAF1, RNF8, BLMH, GP1BB, ALS2CL, MAPRE3, HGC6.3, ADAMTS7, GMEB1, SH2B1, CYREN, C5orf22, NOS1, EIF4EBP2, RUNX2, DPM2, SLCO2B1, IDS, KCNJ6,
PSMD6, BIRC5, CACTIN, SLC6A15, APBA1, ITGB5, RPS29, TEDAR, ARID4B, RPS4X, CALCOCO1, SEPTIN8, EEF1G, PLXDC1, CEP97, GOSR2, NRBF2, RPL30, GET1, STOML2, IL36RN, ERP44, CBLL1, LMTK2, RUSF1,
KLHL36, KIF15, IL36G, PIGK, FLJ20712, VASH2, BBLN, HNF1B, SNRPC, IARS2, USP33, TMEM50A, KSR1, ZNF32, TEX261, HOXC5, DTYMK, RPS6KB1, BORCS6, CBX5, TOP6BL, C2orf42, SLC44A1, RALGAPB, COX6B1,
PTGES3, VPS41, SERPINB7, LSM3, NPTX2, PPIEL, NAA80, KIF5A, EMSY, RPS23, MATN1, IL23A, S100A3, MRPL28, MBTPS2, FGF18, DNAJB12, ZMAT4, INPPL1, TUBB4A, OR1F1, CLEC2D, KDM4D, ZBTB7A, GEMIN2

Set: AXL knockdown 96h A549
